Gene list: L-Eflornithine (monohydrochloride)_HOP62
Species: Homo sapiens
Database: Harmonizome dataset Tahoe Therapeutics Tahoe 100M Perturbation Atlas
Description: L-Eflornithine (monohydrochloride) perturbation in HOP62 cell line (Tahoe Therapeutics)
Set type: drug perturbation
Association: gene-drug perturbation associations by differential expression of gene following drug perturbation
Measurement: gene expression by RNA-seq

Increased expression (100):
SERPINE1, FN1, UACA, VEGFA, ELL2, MAP4K4, ERRFI1, SPAG9, FNDC3B, SIPA1L3, JARID2, VCL, EGR1, HSP90AB1, NGLY1, EEF1A1, MSN, AKAP12, SEPTIN9, DUSP6, LOX, PTPN12, CALM1, OGA, PPP1R15A,
PTMA, APBB2, RPL3, IQGAP1, RBM39, SLC2A3, SPRED2, COL6A2, STC1, RASSF8, RAB1A, NUMB, P4HA2, UBA6, PICALM, COPA, RTN4, KMT2E, ACTR3, CUL4B, CSDE1, TMF1, PPARD, PDE10A, HPCAL1,
DLG1, HP1BP3, PJA2, SBF2, IGFBP4, PPFIBP1, CHD1, MARCHF7, MT1X, SPARC, WDR45B, SFTPA2, TTC3, RLIM, TM9SF3, TMEM263, PTPN1, MEF2A, LCORL, SUCO, ADAM17, SEC31A, FAM13A, SEC23A, INHBA,
SEPTIN10, CLIC4, SETD5, ANKRD11, MAPK8, SPRED1, YES1, RAI1, IGFBP3, RASA3, NECTIN2, SNX14, MKI67, TM4SF1, RAP1B, INSIG1, TNS1, GOLT1B, ARF4, PGK1, CLTC, TMEM41B, NAMPT, CAPRIN2, MIS18BP1

Decreased expression (100):
GAPDH, VIM, TMSB10, HSP90AA1, NDRG1, RPS27A, ENO1, AHNAK, HMGA2, UBC, DCBLD2, COL5A1, LOC112694756, TPT1, JUN, PCBP2, ASPH, RPL23, PLOD2, MT2A, COL6A1, EEF2, PDIA3, BICD1, HSPA5,
P4HB, ANXA2, SMYD3, SFPQ, PLEC, FLNA, KCNMA1, RPL37A, PKM, NALF1, RPL9, RPS6, LMNA, NAV1, RPLP1, RPS8, IGF2, RPL12, MLPH, CAPN2, PHLDA1, RPS12, TXNRD1, NAV3, NUCKS1,
GLIS3, MYO10, PTPRM, ZBTB20, TPM1, CXCL8, COL1A1, CDK6, GNAS, ACTN4, RPS20, RPL11, ATXN1, HMGA1, ATRX, VDAC1, NPM1, KPNB1, RPLP0, RPL28, GNB1, PTPRG, RPS16, SIPA1L1, SMAD3,
RPL15, IMMP2L, PRKDC, TXNIP, EMP1, ASPM, WWOX, ERGIC1, PDIA4, HSP90B1, CTNNB1, RPL19, POLR2A, PTK2, FBXL7, RBMS3, LRBA, RPS19, NRP1, UBB, RPL35A, RPL36A, RPL5, NSMCE2, MAML3
